Organism: Homo sapiens
Source: Enrichr library L1000 Kinase and GPCR Perturbations
Set type: genes differentially expressed after knockdown, knockout, mutation or overexpression of the named gene
Resource: https://clue.io/

Up-regulated or higher (300):
MLNR, AVPR1A, FASTKD4, OR7A10, BEGAIN, FBXO22, SLC5A5, MYT1, URGCP, HPS1, CRX, OR7C1, CACNA1C, DNAJC28, RPL23AP53, PLAAT2, NCOA3, LOC440792, STARD8, DCAF4, AP3D1, KCNV1, PSD, PHAF1, CHRNE,
DNAJC15, ZNF221, PRKCG, MAL, MPIG6B, STRN, CDC42EP2, DGCR6L, HUWE1, KCNE1, HS3ST3B1, FAM90A1, RXFP3, GOLGB1, ADAMTS6, RPS2P45, ERC2-IT1, DDR1-DT, SCIN, FMO6P, SAFB, CDC42BPA, SOX1, GPC1, VN1R1,
DMPK, XCR1, KIAA0319, SMARCA4, TAS2R8, TTPA, BTN2A3P, SACK1E, VPS41, PACS1, TAL1, ITPK1, PTGDR2, H2BC3, IMPG1, TRMT61A, CDK13, NPPC, WDR46, KIAA0408, IL13, DLGAP1, MKRN3, PFDN6, CSN2,
MUC1, OTUD7B, RAB7A, DST, MTAP, LOC100507164, GALK2, DRD3, KCNG2, PCDHB6, MGAT3, XYLB, LOC100093698, CFAP74, RORB, ZBTB7C, TAS2R13, CD209, BCL2L10, ZNF780B, SRRM2, ACOT11, STK4, C6orf47, FAM204A,
TIMM8A, IMPG2, UMPS, SP100, LATS1, TRBC2, TBR1, ZBTB17, ANKMY1, EPM2A, RECQL5, STMN3, SLC12A9, IFNA2, CASS4, SLC12A3, PHLPP1, TMEM143, E2F3, AANAT, TRIM46, EEA1, DOCK5, LOC100130354, ZHX3,
GP6, HUS1, VENTXP1, DGKE, ZNF668, ZSCAN2, TTC38, IDUA, PRKCQ, RUNDC3A, FAAP24, IRAK4, WNT6, OXCT1, TRMT1, PIK3R4, ARID1A, LARP4B, OR7E19P, GNAZ, ASCL3, ZNF343, RASAL2, MYH14, NRDE2,
CDC37, PKD2L2, RNF8, PRDM10, LCOR, RTEL1, GPR173, FSCN2, ESR1, TLR6, ZNF174, CABP5, AVL9, SIX6, CFAP410, EYA3, URB1, SHOX, FAM76A, CNOT9, ADCY10, SYNJ2, IGH, ALDOC, NCLN,
CCDC33, IL17A, EGF, RRH, OSBPL7, SIGLEC8, SOCS1, OR2W1, IKBKB, MAST2, ITGA2B, PGPEP1, SLC2A4, SLCO1A2, LETM1, CHRNB3, AFF3, ARL4D, SSX7, AKIRIN2-AS1, SLIT1, MAN2C1, CRYBA4, GRM2, KPNA1,
CTIF, NR5A1, NUDT7, SLC34A1, SUPT6H, ZNF355P, CACNA1E, POU3F3, DOCK3, GON4L, SMIM2, TMEM8B, ZNF224, PCDHA10, OSGIN2, LOC441204, PTPRS, OR7E24, TAF6L, MMP27, MECP2, LOC647070, CPLANE2, CEP164, PPP4R2,
CSF2RA, KLHL18, APC2, KCNC2, H6PD, CC2D1A, F2RL3, SP1, INTS1, ARSB, KPNA6, GHSR, ZNF549, MLLT1, NOS3, ZZEF1, PPIEL, H4C13, ATXN7, MMP24, MAGEB4, KCNJ4, PRO2012, GNAT2, MAU2,
DAGLA, POLR1C, MZF1, IL33R, PKNOX1, DHDDS, KSR1, ARSD, ZNF444, PPP1R37, CD226, PPAN, MAP2K5, TREH, MMP26, ARFGEF2, MCM3AP, TAF1, N4BP2L2-IT2, WRNIP1, PPARA, FLJ11710, CCT8, SLC20A2, VAC14,
LOC100134713, TRPM2, ZBTB7A, C2CD3, SP3P, TSR3, FBXL18, ENTPD2, ZNF460, TAS2R7, RFX1, RREB1, PDX1, CD86, HERC2, SUPT7L, FLJ13224, TRIP11, FAM186A, EVX1, CAPN10, TOP3A, MARK2, LOC100287387, DHX34

Down-regulated or lower (300):
ACKR2, ACKR5, ACRV1, ACTN3, ADAM20, ADGRE3, ADRB1, AKAP6, ANGPT4, AP5S1, APOBEC2, ARL1, ASB6, AZGP1P1, B4GALT7, BIRC5, BMP10, BNIP1, BRD3OS, BTNL2, BUB1, C3orf36, C6orf15, CACNA1S, CACNB1,
CACNG1, CALM2, CAMSAP1, CATSPERG, CCDC28B, CCDC70, CCHCR1, CCIN, CCKAR, CDC25C, CDCA8, CDKL2, CEMP1, CENPF, CENPM, CENPU, CHAD, CHAF1A, CIB2, CINP, CKAP2, CKS1B, CLTA, COG4, COQ7,
CREB3, CROCC, CRYGC, CYP2A13, DDX28, DGUOK, DIO3, DUS2, DUSP26, ECEL1, EIF4G2, EXTL3, FAM114A2, FGF12, FGF18, FN3KRP, FNDC4, FNDC8, FTSJ1, FUBP1, FUS, GBX1, GCK, GEMIN2, GFRA3,
GINS2, GK2, GLE1, GLYR1, GMPPB, GNAT3, GOLGA2P5, GPN3, GPR107, GRIP2, GTSE1, GUCA1B, H2AP, HAT1, HAUS5, HES2, HIRIP3, HMGB3P1, HMMR, HOXA4, HOXC11, HOXD13, HPF1, HROB, HSF2BP,
HSPB1, HTR7P1, ICA1, ID2B, IFNA21, IFT25, IKZF4, IL17RC, INSL6, JAK3, JPT2, KANK3, KIAA0509, KIF15, KIF2C, KIFC1, KIR2DL1, KIR2DS1, KIR3DX1, KLHL1, KLHL22, KLHL25, KNTC1, KRT81, LENEP,
LILRA5, LILRP2, LLGL1, LMAN1L, LMBR1L, LMO1, LMX1B, LOC202181, LOC79999, LOC81691, LRRC61, LYRM9, MC3R, MCF2, MCFD2, MCM10, MDFI, MED27, METTL9, MIP, MNX1, MTMR8, MTSS2, MUL1, MUTYH,
MVK, MXD3, NCAPH2, NDST4, NDUFAF5, NDUFB3, NDUFB6, NECTIN1, NEK2, NEUROD4, NFX1, NHLRC2, NLRX1, NOS1, NOX5, NR2C1, NRF1, NSL1, NTN1, NUP188, NUP54, NUP88, OAZ3, OPRK1, OPRL1,
OR10C1, OR12D2, OR1F1, ORC4, ORC6, PACC1, PCBD1, PCDHGA9, PFN1, PGM3, PIGO, PIMREG, PIN1P1, PKD2L1, PKMYT1, PLAC4, PLK4, PLSCR1, PNP, POLE, POLR3F, POU6F1, PPP1R2, PRAMEF10, PRSS53,
PSMD5, PTGER1, PTPRN, PTTG3P, PYGO1, QRICH1, RAC3, RAD51, RAD51B, RASGRP2, RBBP9, RNF5, RPL12, RPL21, RPL23A, RPL27, RPL3, RPL30, RPL32, RPL3L, RPL5, RPL6, RPL7A, RPL9, RPLP0,
RPLP1, RPS10, RPS12, RPS15A, RPS19, RPS27, RPS29, RPS3A, RPS4X, RPS6, RPSA, RTRAF, S100A13, SCCPDH, SCN10A, SCN1B, SDHB, SEC22A, SKP1, SLC12A4, SLC13A4, SLC39A1, SLC7A5, SMG6, SNRNP25,
SNX6, SSR2, ST3GAL4, ST8SIA2, STAB2, STUB1, SUMO4, SYNGR4, SZRD1, TAFAZZIN, TBL2, TBX10, TCP11, TEDAR, TEX13A, TIA1, TLX3, TM2D1, TMCO1, TMEM121, TMPO, TNKS, TNP1, TOP2A, TP73,
TPT1, TRAIP, TRGV5, TRIP13, TROAP, TSSK1B, UBAP1, UBC, UBE2D2, UBE2I, UBOX5, UNG, USP22, USP6, VAMP5, WNT1, WNT16, ZBTB5, ZKSCAN3, ZNF324B, ZNF335, ZNF639, ZNF764, ZSCAN12, ZWILCH

Gene list: SCYL3 knockdown 96h A549
